Organism: Rattus norvegicus
Source: Enrichr library DrugMatrix
Set type: genes differentially expressed in rat or human cells and tissues after a compound
Resource: https://ntp.niehs.nih.gov/drugmatrix/

Up-regulated or higher (277):
Abcb10, Abcc1, Abcc4, Acaa1b, Acaa2, Acadl, Acadm, Acp2, Acsl1, Acss2, Acta2, Adap2, Add3, Adi1, Adora3, Adtrp, Auh, Agtrap, Ahdc1, Ak3, Akr7a3, Alb, Alcam, Aldh6a1, Ankrd13c,
Anp32a, Arf4, Arhgef12, Atp1b1, Atp2b1, Atp5f1c, Atp6v1a, Atp6v1h, Baat, Bach1, Banf1, Bckdhb, Bend5, Bri3, C10h5orf15, Ca2, Camk2n1, Canx, Capn15, Cavin1, Cbx6, Ccng1, Ccnt2, Cdc42, Cdc50a,
Cdh1, Cdk19, Cdkn1c, Chpt1, Chst10, Cideb, Cisd2, Cldnd1, Clic2, Clp1, Clta, Cnot7, Cpd, Cpne3, Creg1, Csad, Ctsl, Cxcl12, Cxxc5, Cyb5a, Dao, Dapk1, Dcn, Ddx24, Ddx6,
Decr1, Dgkg, Dus1l, Dusp2, Dyrk2, Eci3, Ednrb, Egln1, Ehhadh, Eif3a, Eif5, Ephx2, Eps8, Esd, Espn, Etfb, F5, Faap24, Fam120a, Fbl, Fmo3, Foxa3, Fst, Fth1, Fyttd1,
Galm, Galnt2, Gclc, Gclm, Gda, Ggh, Glod5, Glul, Glyatl2, Gpr21, Gsta2, Hao2, Hibadh, Hip1, Hmga2, Hnrnpk, Hrg, Hspa4, Id3, Id4, Igfbp3, Igfbp5, Inhbe, Ints13, Irf2bpl,
Irf7, Itgb1, Itm2c, Jade1, Kcna2, Kdm5b, Klf4, Klf6, Klf9, Kmo, Kmt5a, Krcc1, Lamp2, Lman1, LOC103690178, LOC690109, Lrp6, Lyplal1, Lyz2, Maf, Magt1, Map3k12, Med1, Mgat3, Mgll,
Mgp, Mgst1, Mif, Mknk1, Mmp2, Mpp1, Mrpl18, Mrpl28, Mrpl43, Mrpl45, Mrps5, Mrps7, Msi2, Mtdh, Mxd4, Mycbp2, Ndfip1, Nf1, Nfib, Nlgn2, Nptxr, Nr2f2, Nt5e, Osgin1, Oxr1,
Paics, Palm2akap2, Papola, Pck1, Pdlim5, Pecr, Perp, Pgap2, Pgrmc1, Plod2, Plpp3, Popdc2, Ppp1r1a, Ppp3ca, Ppp4r3a, Prelid1, Prlr, Prph, Psma4, Psmd4, Pts, Pxmp4, Qki, Rab11b, Rab5if,
Rai14, Rbms3, Rdh16, Rhoa, Rida, Rnf166, Rpl6, Rpp14, Rps17, Rpsa, Rtl8a, Sars1, Sc5d, Scn4a, Secisbp2l, Sephs1, Sertad2, Slc17a5, Slc22a12, Slc25a30, Slc25a4, Slc38a2, Slc38a3, Slc4a4, Slc7a12,
Slco1a8, Smndc1, Son, Spon1, Spp1, Srrm2, Stard10, Stat3, Stt3b, Stx7, Sult1c2a, Dst, Sypl1, Tacr1, Tceal9, Tcf4, Tdrd7, Tfrc, Tgoln2, Tmcc2, Tmed7, Tmed9, Tmem183a, Tmem252, Tmt1a,
Tnfrsf11b, Top1, Tor1aip1, Trappc5, Tsc22d4, Tsen34, Tsn, Txndc12, Txnip, Ube2b, Ube2g1, Ube2r2, Ubl3, Umod, Uqcrh, Use1, Uty, Vps51, Wbp1l, Wsb2, Xylb, Ybx1, Ybx3, Zbtb7a, Zdhhc20,
Zfp36l1, Zfx

Down-regulated or lower (323):
Aadat, Abca2, Abhd14b, Acsm2, Acy1, Adss2, Agpat1, Agrn, Agxt2, Aif1, Ak4, Akr1a1, Anapc5, Anpep, Anxa1, Ap2m1, Apcs, Apoe, Asb8, Atp5f1d, Atp5mc1, Atp5mc2, Atp5mc3, Atp5pb, Atp5po,
Atrnl1, Bkgd, Bmal1, Bola3, Bsg, Btbd1, Btbd2, Btf3, C13h1orf115, C18h18orf32, C1h11orf58, C5h1orf210, Calb1, Calm2, Calm3, Ccdc12, Ccdc22, Cd63, Cd74, Cisd1, Clk4, Cltrn, Cmbl, Cmpk1, Cnppd1,
Cnpy3, Coa5, Col18a1, Copa, Copb2, Cope, Cops9, Cotl1, Cox14, Cox19, Cox5a, Cox7a2l, Cox7b, Cpeb4, Crtap, Crym, Cryz, Csrp1, Ctbp1, Cuta, Cux1-ps1, Cycs, Cyp4a8, Dcxr, Defb1,
Degs1, Dek, Dhrs1, Dio1, Dmgdh, Dnpep, Dpp7, Dram2, Dusp11, Dusp3, Dusp7, Dynll1, Ehd1, Eif4g2, Eln, Enpep, Entpd4, Epcam, Eps8l2, Erp29, Ethe1, Etnk1, Ezr, Fads1, Fbln5,
Fbp1, Fh, Flna, Fmc1, Fmo1, Fuom, Furin, Fxyd2, G6pc1, Galnt11, Gamt, Gatm, Glmp, Gnb1, Gprc5c, Gpx3, Grhpr, Grpel1, Gstp1, H1f0, Hbs1l, Hcfc1r1, Hexa, Higd2a, Hipk1,
Hmgn1, Hnrnpm, Hsbp1, Hsd11b2, Hspa8, Hspe1, Iah1, Idh3g, Igsf11, Inmt, Itpa, Ivns1abp, Kgd4, Khk, Kiaa1191, Kifc1, Klc1, Pnp, Krt7, Lactb2, Lamp1, Lamtor1, Ldha, Ldhb, Lmcd1,
LOC685548, Lrp2, Lrpap1, Macroh2a1, Maf1, Mat2b, Mbd3, Mdh2, Mesd, Micos10, Mpc1, Mpst, Mrfap1, Mrpl15, Mrpl17, Mrps16, Mrps23, Mrps24, Mrps25, Mrps33, Msmo1, Msrb1, Myh9, Nap1l4, Nat8f3,
Ndrg1, Ndufa10l1, Ndufa3, Ndufa5, Ndufb10, Ndufb5, Ndufb8, Ndufs7, Nedd8, Nek7, Nherf1, Nipsnap1, Nit1, Nit2, Nme2, Nnt, Npc2, Nr2f6, Nrep, Nubp1, Odc1, Pah, Pan3, Pbld1, Pccb,
Pdzk1ip1, Pfdn1, Pfdn5, Pgam1, Pgap6, Phb2, Pitpnb, Pkig, Plac8, Plbd2, Pmpca, Pnrc2, Ppp1ca, Ppp1cc, Ppp2r1b, Prdx1, Prdx2, Prodh2, Psma2, Psmb3, Psph, Pttg1ip, Rab17, Rab29, Rack1,
Rbm39, Rbpms2, Ren, Rere, Retsat, RGD1561181, RGD1564906, RGD1565157, Rheb, Rin2, Rnasek, Rnf10, Rnf5, Rpl10, Rpl12, Rpl23, Rpl29, Rpl39, Rps10, Rps15, Rps19, Rps6, Rps8, RT1-Da, Rufy3,
Samm50, Sar1b, Scnm1, Scoc, Sdcbp, Sdhb, Sec31a, Selenbp1, Selenop, Serf2, Sf3b2, Sgta, Skap2, Slc16a1, Slc19a1, Slc22a18, Slc22a2, Slc25a3, Slc25a45, Slc37a4, Slc3a1, Smad5, Smim7, Snx3, Sod1,
Sox18, Sparc, Spp2, Sptbn1, Srsf5, Ssna1, St3gal6, Stmn1, Sub1, Sumo3, Tagln2, Taldo1, Tarbp2, Tardbp, Tbca, Tcp1, Tff3, Tgm2, Thap4, Thnsl2, Tln1, Tmem14c, Tmem176a, Tmem256, Tmlhe,
Tomm22, Tpcn1, Tram1, Trappc1, Trappc6a, Trim28, Tsc22d1, Tst, Tuba1b, Tubb4b, Txn1, Ubr4, Ugdh, Upb1, Usp5, Vdac2, Vps29, Wdr1, Wdr13, Wfdc2, Wnk1, Ywhah, Zeb1

Gene set: 4-Octylphenol-700 mg/kg in Corn Oil-Rat-Kidney-1d
